Gene set: Mouse heart 6 months vs 14 months GSE15129 aging:317
Species: Mus musculus
Database: Enrichr library Aging Perturbations from GEO
Study: GSE15129
Set type: genes differentially expressed between older and younger samples
Resource: http://www.ncbi.nlm.nih.gov/geo/

Up-regulated or higher (447):
Chchd10, Ldb3, C3, Gstk1, Dsp, Mrfap1, Rtl8a, Scp2, Asb11, Idh3g, Ptges3, Dazap2, Hnrnpab, Trim63, Gm3150, Grsf1, Myom1, Inpp5a, Ehd4, Atp5f1b, Pls3, Gm10336, Ttll1, Sumo2, Oxct1,
Atp6v1g1, Fhl2, Gm9790, Cs, Uqcr11, Rps20, Rpl37rt, Itm2b, Kpna2, Corin, Rps29, Tgtp1, Ptgr3, Nudt8, Bckdhb, Cst3, Dstn, Cisd1, Acadm, LOC100503721, Tesc, Ndufb5, Smpx, H2-T23, Egr1,
Eif5a, Slc2a4, Myadm, H3f3b, Rps15a, Actg1, Rgs5, Ube2e1, Macrod1, Ddt, Gdpd3, Cygb, Ndufab1, Cox6a1, Dhx15, Gpx1, Ppia, Dusp1, Lynx1, Akr1a1, Ndufb9, Rplp2, Ppp1ca, Mylk3, Gm19579,
Hk1, Gyg1, Crip1, Capns1, Mrpl39, Eif3i, Tfb2m, Calr, Ackr3, Aco2, Bri3, Cat, Cox14, Prdx1, Pcbp1, Suclg2, Myh7, Lmo7, Actb, Uqcrc1, Ndufc2, Rpl13a, Romo1, Cd34, Mrps34,
Ivns1abp, Phb2, Klhl41, Stard7, 3930401B19Rik, Mrpl12, Rps16-ps2, Rpl32, Ctnna1, Tns1, H1f2, Nnt, Rpl19, Rpl26, Tmsb4x, Gm13430, Tmbim6, Park7, Rab1b, Gpsm1, Cdh2, Rpl7a, Cct4, Nek9, GM19420,
Pltp, Asb2, Nudt4, Rrad, Rack1, Ppp1cb, Gja1, Rab6a, Rps10, Vim, Urod, Mela, Eif4g2, H3f3a, Glrx5, Lrrc2, Anapc13, Psmc3, Nkiras1, Ndfip1, Ywhae, Ptp4a2, Rpl3l, Rhob, Fkbp1a,
Uqcrh, Slc4a3, Hspb7, Hipk3, Ctsd, S100a6, Eif3f, Rheb, Fabp4, Rps8, Slc30a9, Gpam, Chrac1, Tomm5, Gpi1, 3000002C10Rik, Rpl3, Mcrip2, Bex1, Naxe, Tmem109, Eif4a2, Paip2, Fech, Tomm6,
Sh3bgrl, Rnf128, Map1lc3a, Rpl17-ps9, Mgp, Rps12, Sucla2, Ptgds, Hnrnpk, Ndufb6, Sdhc, Rps26, Gpx3, Clic4, Tmco1, Eif3k, Rpl8, Ddx3x, Suclg1, Cltc, Ppp1r14c, Gcsh, Gvin1, Strip2, Svil,
Ppp2ca, Fkbp9, Ogn, Vapa, Ndufa6, Grb14, Ppp1r3c, Mtres1, Ifitm3, Ndrg4, Iscu, Nutf2, Ndufa1, Tomm20, Ss18l2, Ptma, Nckap1, Rpl10, Taldo1, Hmgn2-ps1, Rps27a, Akr1b1, Myl6, Gdi2, Lamp1,
G0s2, Myocd, Dcaf11, Hmgb3, Dmpk, Tmx2, Pdcd5, P4hb, Atp5f1d, Ndufs2, Atp5po, Sorbs1, Snx17, Mdh2, Bnip3, Gm5526, Ubl3, Mov10l1, Zfp36l1, Pink1, Atp5pb, Sln, Naca, LOC100044627, Tmed2,
Rps4x, Gm14419, Vcp, Ndufs5, Gm11847, Eef1g, Eif1, Ndufaf4, Chchd1, Ndufv2, Serping1, Gpc1, Dennd5a, Ndrg2, Cav1, Tent5c, Uqcrc2, Trdn, F2r, Fhl1, Hbb-b2, RAB1, Selenbp1, Mpc2, Morf4l1,
Sem1, Creg1, Jtb, Ran, Vdac3, Ndufb10, Tle5, Snrpe, Ndufa12, Pebp1, Dek, Pkig, Jph2, Rplp0, Qdpr, Rpl22, Lrrc58, Cryab, Myzap, Srp14, Rpl27a, Pfn1, Hspb6, Rpl14-ps1, Cyb5a,
Ndufa2, Serpinb6b, Myot, Nptn, Perp, Rabac1, Slc16a1, Atp6v0c, Rps28, Tpi1, Pygb, Rps24, Hk2, Gsn, Ero1a, Sbk1, Rpsa, Gstp1, Mdh1, Ftl1, Hmgn1, Calm1, Cox5a, Cyc1, Morf4l1-ps1,
Rpl18, Serinc3, Eif4g1, Rpl21, Ly6a, Ywhag, Ube2e3, Tmem256, Edf1, Rpl39, Ybx3, Rnaset2a, Oaz1, Taf9-ps, Rpl31-ps12, AY036118, Mrpl30, Ckb, Rps13, Pah, Mff, GM3601, Psmb5, Ik, Idh1,
Mrps18a, Paics, Hsd17b10, Mrpl51, Pigp, Calm2, Gm13363, Pin1, Mid1ip1, Nppa, Rbbp7, Atp5pd, Eef1b2, Agl, Ms4a4d, Cox8b, Dpt, Atp5mj, LOC100505088, Ndufc1, Echs1, Apobec2, Obscn, Sod2, Fau,
Rpl36a, Syngr2, Acyp2, Fnta, Csde1, Mybphl, Gm10268, Rps15, Ndufb4c, Dnajb9, Gns, Ckmt2, Epas1, Eif3e, Rps7, Rps21, Tmem126a, H3f5, Aldh6a1, Pam16, Rpl22l1, Polr2i, Rpl38, Coq7, Atp6v1f,
Mtfr1l, Ciao2a, Smdt1, Sord, Rpl36, Myl7, Myl4, Apoe, Tuba1a, Gm10269, Mrps24, Fhod3, Ctbp1, Psmd6, Fkbp3, Ndufa9, Cox7a1, Rpl27, Rpl7, Laptm4b, LOC100048552, Qki, Cycs, Selenow, Psmb4,
Prkaca, Tmem123, Mat2b, Stard10, Srl, Alas2, Bnip3l, Myl9, Mpc1, Psma4, Ndufb11, Rpl31-ps17, Ndufs6, Anxa5, Sar1b, BC094435, Mrpl14, Hint1, Pdhb, Gsto1, Pacsin2, Tuba1b

Down-regulated or lower (153):
Gm12481 Idh2 1200016E24RIK Tcap Actc1 Eno3 Rpl23 Sox18 Myoz2 Cpt1b Gm4076 Idh3a Vdac1 Adprhl1 Tnnc1 Col4a2 Got1 Hsp90aa1 Ldhb Oaz1-ps Pdha1 Tnni3 Sdhd Sdha Sdhb
Acta1 Gapdh Nppb Mrpl42 Rps14 Csrp3 Rpl18a Psap Egln1 Actn2 Hrc Chchd3 Mt1 Mrps28 Cmya5 Ubc Hopx Ndufa13 Pam Hadh Bag3 Fxyd1 Dnajb4 Eif4e Mybpc3
Myh6 Slc25a3 Hbb-b1 Txnip Acat1 Atp5mc1 Rpl23a Tpt1 6720475J19Rik E430024C06RIK Lmod2 Ankrd23 Gabarapl1 Rpl41 Mb Hsph1 Hspa1b C1qbp Ech1 Myl2 Rpl35a Slmap Ubb-ps Fabp3 Rhobtb1
Gm6402 Swi5 Pgam2 Tecr Aqp1 Resf1 Amd1 Bsg Atp5mk Rpl4 Slc35f5 Cox4i1 Slc25a4 Hadhb Rps6-ps4 Gm10335 Ankrd1 Ndufa11 Pgk1 Rpl6 Coxfa4 Atp2a2 Tnfrsf12a Herpud1 Ndufa5
Acadvl Gm8225 Lpl Sqstm1 Rplp1 Atp5mc3 Myl3 Cox5b Pln Myom2 Mlip Ndufs3 Ndufv3 Pdk4 Hspa8 Ccn2 1200015M12Rik Hspb1 Art3 Rps17 Dync1li1 Laptm4a Saraf Retreg1 Msrb1
Hba-a2 Tecrl Uba52 Sap18b Cox7c Gm5805 Gm10293 Zbtb16 Otud1 Abra Cox7a2 Pabpc4 Pygm Cox6b1 Stmp1 Eef2 Ttn Ghr Serpinh1 Hsp90ab1 Nme2 Ndufs1 Hspa1a Tuba4a Timm23
Ghitm Chchd2 Gm10221
